Organism: Homo sapiens
Source: Harmonizome dataset LINCS L1000 CMAP CRISPR Knockout Consensus Signatures
Set type: gene perturbation
Association: gene-gene associations by differential expression of gene A following perturbation of gene B
Measurement: gene expression by L1000 assay

Increased expression (250):
ELANE, ZDHHC6, ZBTB18, GLOD4, ENC1, PITX3, CNN3, AK4, SRGN, DCK, MS4A3, APOBEC3G, RNASE2, MRPS16, DPYD, DCXR, AZU1, SUPV3L1, LGALS3, RGS4, CTSG, DEFA4, RPA3, POLE2, IGFBP2,
LRRC17, PSPH, KIF20A, COMMD8, TIMM22, SMS, TRIB2, NUSAP1, CST7, PRG2, PRDX3, PPP3CB, IARS2, LOX, TMEM38B, HMGB2, PHLDA1, NRGN, NAV3, CDK14, RDH11, CDC42EP3, IPO13, ANPEP, NEK2,
RBX1, HAL, MAT2B, MAD2L1, TMEM14B, SNRPG, TSNAX, SELENOF, RPS5, GJA1, RNASE3, VEGFA, GLUD1, IDH1, PRTN3, PLAAT4, SMYD2, EFEMP1, NDUFB5, CDC42, FAM3C, RLIG1, MYBL1, GCA, CDKN3,
CRYZ, TMEM126B, ADD3, HNMT, SLC3A1, SDHAF3, DOK5, PDCD10, EAPP, PLOD2, CNIH4, RCN2, CAPZA2, SRP9, ERLIN1, PPBP, NSL1, LCN2, BCL11A, UGCG, HPRT1, CBX3, EREG, KLK7, NPM3,
CLNS1A, RAD51AP1, RACGAP1, DKK1, FXYD2, DLGAP5, LSM5, RWDD2B, CCK, ITGB3BP, CENPX, SPC25, TIMM9, CEP55, CSRP3, ASNSD1, CDH2, PF4, CCNA2, HMGN4, ALB, TEX30, RPL36, DEFB1, STEAP1,
SLC37A4, IFT57, PAK1, CEACAM8, TOM1L1, ECT2, VTCN1, MRPS10, NT5E, NUP37, ACSL4, MRPL35, ARHGAP29, NVL, RPS26, MRPL48, ABHD10, MYL12A, BPI, GLO1, ENOPH1, RETN, GBE1, DDAH1, TMEM106B,
NEIL3, MKKS, COXFA4, SNX11, PCTP, RMI1, ATRAID, PPIH, MAMLD1, AKAP7, ALOX5, LSM1, CPOX, SLIRP, CKAP2, ATF1, DIRAS3, ACTL6A, GPN3, ZNHIT3, CD69, NTS, MRPL58, ARSJ, IKZF1,
SCN3A, CGRRF1, NUP54, GUCY2C, NUDT2, MRPL49, FBXO5, CLC, KCNN1, PNMA2, TMPO, SULT1C2, PAK1IP1, ACP3, SH3YL1, BBOX1, PDGFC, KCTD12, ANXA3, FASTKD3, WDR45B, CD200, PLPPR1, DNAJC15, NFU1,
TOMM22, APOC2, ABCD3, PSMA2, PKM, COPS4, ADAM9, NHS, SEC23A, MGAM, NELL1, MICB, MPO, HMGN1, KCTD3, PRKCI, RSL24D1, DDT, MDFIC, EPHA4, EPX, CETN3, AK5, GABBR1, GAPDH,
CRIPT, LMNB1, PRPF4, COA3, PPP1R3C, CA12, GGCT, GDF3, CTNNAL1, DLEU1, POLE3, NPY, GSTM3, CENPA, POLB, UBE2V2, MCFD2, NFE2, CLEC5A, NIBAN1, PCLAF, TWF1, RASL10A, FGFR1, SLC17A7

Decreased expression (248):
FABP4, MAP7, MCOLN1, SIK1, AQP3, ATF3, GNAS, ALDH1A1, A2M, PTK2, MGLL, TCIM, HSPA1A, AQP1, BEX4, COL15A1, C3, IRS2, AZGP1, HSPB8, PUF60, MAGEA3, C1S, TSPAN13, EGR2,
GPX3, CD14, PIP, AKR1C2, EFNA1, NRCAM, TGFBI, CTSK, TPBG, APOD, PSAP, SYNGR3, MAGEA12, CD163, RGS5, MFAP5, KRT17, GAREM1, VWF, ACP5, RCAN2, RBPMS, NR4A1, GRK5, LAMA2,
ACKR3, TNFAIP3, TBC1D8, CRK, TIMP3, CEACAM5, LYPD3, MAGED1, SIDT2, IFI27, TAC1, AKR1C1, KRT14, FBLN5, INHBA, CTNND1, NPY1R, ABCA8, DNAJC12, HECA, CDIPT, AKR1B10, PCSK1, EPB41L3, PDZD2,
CYP26B1, DYNLL1, SLC12A2, HSPA2, CHGB, MVP, QPRT, FILIP1L, ADGRG2, PLXND1, RET, REEP1, ZNF91, CADM1, SOWAHC, FN1, GALNT2, KYNU, LCK, DCN, ETS2, RTN1, ITIH5, QKI, MFAP4,
KRT7, HMOX1, ATP9A, MYO1D, NR4A2, GABARAPL1, TNFRSF21, SOD2, PLVAP, ADH1B, ID1, SASH1, COL7A1, KLF4, RABAC1, CRYAB, SERPING1, DLK1, GREM1, SCGN, S100P, WDR45, FOSB, MAP7D1, FBLN2,
ZKSCAN1, SERPINF1, IL13RA2, COL4A2, GRN, SV2C, RHOBTB3, JAM3, FMO2, MXRA5, C1R, HLA-DPA1, CARMIL1, BTBD3, ASPN, LTBR, MMP2, TNFSF10, IGF2R, MYO1E, IL32, DNAJB2, C1QA, CCN2, RNF103,
ACADVL, MAGEA4, RASIP1, CACNA2D2, HLA-DQA1, SORBS1, NEAT1, BSG, TRIM36, RPS4Y1, OLFML2A, HSPA6, RABEP2, AKR1B1, INPP4B, SEMA4C, FXYD5, TMEM176B, MXD4, LAMB3, USP11, LGALS3BP, CHRDL1, SLCO4A1, ZFAND5,
CDKN1A, PXDC1, LUM, MEOX1, KLF5, PMP22, TICAM1, TFAP2C, CDH5, TPPP3, BTG2, KLF9, NLGN4X, MAN2A1, PLXNB2, CCL19, PRUNE2, STAT6, AHNAK2, SPARC, NEBL, IST1, RUNX3, CPE, CCL18,
PLOD3, KLF6, SYNM, OBSL1, MYH11, YBX3, TRIP6, AKAP8L, TRPA1, MLPH, CDC34, WIPI1, AOC3, SPHK1, C1QB, CASP10, CLEC3B, COL9A3, SLC7A5, LCP1, LAMC2, TAX1BP3, DKK3, RRBP1, STIP1,
ST6GAL1, POLR3E, PPL, SSX1, IL1B, PINK1, TENT5A, NR4A3, GRIA2, FRZB, STK10, MS4A4A, MYO5C, FAM30A, AMPD3, CRISPLD2, TSPAN1, NEFH, PCDH9, INPP5A, SPOCK2, SULT1A1, RBMS1

Gene list: SUPT7L
suppressor of Ty 7 (S. cerevisiae)-like. SUPT7L is a protein subunit of the human STAGA complex (SPT3; (MIM 602947)/TAF9 (MIM 600822)/GCN5 (MIM 602301) acetyltransferase complex), which is a chromatin-modifying multiprotein complex (Martinez et al., 2001 [PubMed 11564863]).[supplied by OMIM, Apr 2009] (NCBI Entrez Gene Database, 9913)
Link: https://ncbi.nlm.nih.gov/gene/9913
